APTO-253_SHP-77
Homo sapiens, Harmonizome dataset Tahoe Therapeutics Tahoe 100M Perturbation Atlas

APTO-253 perturbation in SHP-77 cell line (Tahoe Therapeutics)

Set type: drug perturbation
Association: gene-drug perturbation associations by differential expression of gene following drug perturbation
Measurement: gene expression by RNA-seq

Increased expression (100):
- PDE10A (phosphodiesterase 10A)
- SMOC1 (SPARC related modular calcium binding 1)
- TENM1 (teneurin transmembrane protein 1)
- FAT1 (FAT atypical cadherin 1)
- SASH1 (SAM and SH3 domain containing 1)
- SLC7A2 (solute carrier family 7 member 2)
- SINHCAF (SIN3-HDAC complex associated factor)
- PCCA (propionyl-CoA carboxylase subunit alpha)
- CDH12 (cadherin 12)
- AOPEP (aminopeptidase O (putative))
- PRKD1 (protein kinase D1)
- NAMPT (nicotinamide phosphoribosyltransferase)
- ZNF292 (zinc finger protein 292)
- PBX3 (PBX homeobox 3)
- COA1 (cytochrome c oxidase assembly factor 1)
- IGF1R (insulin like growth factor 1 receptor)
- TOP2B (DNA topoisomerase II beta)
- PDS5B (PDS5 cohesin associated factor B)
- DPYSL3 (dihydropyrimidinase like 3)
- ROBO1 (roundabout guidance receptor 1)
- H1-0 (H1.0 linker histone)
- CHST11 (carbohydrate sulfotransferase 11)
- G2E3 (G2/M-phase specific E3 ubiquitin protein ligase)
- SNAP25 (synaptosome associated protein 25)
- XPO1 (exportin 1)
- NRXN1 (neurexin 1)
- CAPRIN1 (cell cycle associated protein 1)
- NUBPL (NUBP iron-sulfur cluster assembly factor, mitochondrial)
- FAAH2 (fatty acid amide hydrolase 2)
- TXNRD1 (thioredoxin reductase 1)
- PUM2 (pumilio RNA binding family member 2)
- PRPF8 (pre-mRNA processing factor 8)
- SPIDR (scaffold protein involved in DNA repair)
- RAD21 (RAD21 cohesin complex component)
- PPARGC1A (PPARG coactivator 1 alpha)
- CENPF (centromere protein F)
- TBC1D5 (TBC1 domain family member 5)
- CNBD1 (cyclic nucleotide binding domain containing 1)
- NYAP2 (neuronal tyrosine-phosphorylated phosphoinositide-3-kinase adaptor 2)
- PIP4K2A (phosphatidylinositol-5-phosphate 4-kinase type 2 alpha)
- GPCPD1 (glycerophosphocholine phosphodiesterase 1)
- MTMR7 (myotubularin related protein 7)
- BUB1B (BUB1 mitotic checkpoint serine/threonine kinase B)
- TCF7L2 (transcription factor 7 like 2)
- MYEF2 (myelin expression factor 2)
- MARCHF1 (membrane associated ring-CH-type finger 1)
- HIF1A (hypoxia inducible factor 1 subunit alpha)
- ABCA13 (ATP binding cassette subfamily A member 13)
- NIN (ninein)
- SIAH1 (siah E3 ubiquitin protein ligase 1)
- PGAP1 (post-GPI attachment to proteins inositol deacylase 1)
- SLF1 (SMC5/6 complex localization factor 1)
- MAPK10 (mitogen-activated protein kinase 10)
- CDK17 (cyclin dependent kinase 17)
- CHD7 (chromodomain helicase DNA binding protein 7)
- PPME1 (protein phosphatase methylesterase 1)
- TUBGCP3 (tubulin gamma complex component 3)
- RNF145 (ring finger protein 145)
- EEF1A1 (eukaryotic translation elongation factor 1 alpha 1)
- EXOC2 (exocyst complex component 2)
- GRAMD4 (GRAM domain containing 4)
- PITPNM2 (phosphatidylinositol transfer protein membrane associated 2)
- RSRC1 (arginine and serine rich coiled-coil 1)
- PTP4A1 (protein tyrosine phosphatase 4A1)
- BTBD3 (BTB domain containing 3)
- EPN2 (epsin 2)
- PTBP2 (polypyrimidine tract binding protein 2)
- CHST8 (carbohydrate sulfotransferase 8)
- TENT5A (terminal nucleotidyltransferase 5A)
- REV3L (REV3 like, DNA directed polymerase zeta catalytic subunit)
- ANLN (anillin, actin binding protein)
- NUMA1 (nuclear mitotic apparatus protein 1)
- HMGN2 (high mobility group nucleosomal binding domain 2)
- TXNIP (thioredoxin interacting protein)
- POMK (protein O-mannose kinase)
- PBK (PDZ binding kinase)
- RBFOX2 (RNA binding fox-1 homolog 2)
- MIPOL1 (mirror-image polydactyly 1)
- ARHGAP32 (Rho GTPase activating protein 32)
- RTTN (rotatin)
- KAT7 (lysine acetyltransferase 7)
- TTK (TTK protein kinase)
- SGCE (sarcoglycan epsilon)
- FCHSD2 (FCH and double SH3 domains 2)
- GPRIN3 (GPRIN family member 3)
- NOVA1 (NOVA alternative splicing regulator 1)
- KITLG (KIT ligand)
- HMGB3 (high mobility group box 3)
- CDK8 (cyclin dependent kinase 8)
- NFIA (nuclear factor I A)
- SETD3 (SET domain containing 3, actin N3(tau)-histidine methyltransferase)
- USP24 (ubiquitin specific peptidase 24)
- PPP3R1 (protein phosphatase 3 regulatory subunit B, alpha)
- KLF7 (KLF transcription factor 7)
- KIAA1328 (KIAA1328)
- PPP2CA (protein phosphatase 2 catalytic subunit alpha)
- PDK4 (pyruvate dehydrogenase kinase 4)
- KNTC1 (kinetochore associated 1)
- GRK5 (G protein-coupled receptor kinase 5)
- DPY19L1 (dpy-19 like C-mannosyltransferase 1)

Decreased expression (100):
NALF1, STC1, MCL1, GPC6, NRG1, HSP90B1, ACTG1, EGR1, ADARB2, IGFBP5, RORA, HSP90AA1, SGIP1, CPE, IGFBP2, CALCA, GBE1, NDRG1, MCTP1, TSHZ2, SCG2, PTMA, KCNB2, MAP1B, CAMK1D,
SMYD3, DTNA, KIF26B, RIMS2, P4HB, PTCHD4, RABGEF1, ENO1, ERRFI1, CHGB, RPS3, ESRRG, RPL37A, RPS6, ZBTB20, ASPH, CHGA, NKAIN2, KTN1, DOCK5, TMSB4X, GPC5, GRIK1, PITPNC1, EYA2,
SLC38A2, PDIA3, HSP90AB1, GAPDH, NIPBL, NBEA, RPS8, ZSWIM6, INHBA, SNTG1, RPS25, KLHL29, RPL37, GMDS, GOLGB1, RPL31, SETX, RPS21, FOS, ARFGEF3, TOP1, PRG2, RPS16, CACNA1A, FN1,
PABPC1, RACK1, CACNA1D, RPL26, NCKAP5, RPL8, STXBP5, NANOS1, PDIA6, PHLDA1, TAX1BP1, CANX, NAV2, SVIL, GNG4, DGKD, EPHA6, CNKSR3, RPS27A, SSR2, IFI6, RPS12, FTL, ZFHX3, TPT1
